# BB-75-UH54_10uM

Organism: Homo sapiens
Source: Harmonizome dataset NIBR DRUG-seq U2OS MoA Box Gene Expression Profiles
Set type: drug perturbation
Association: gene-drug perturbation associations by differential expression of gene following drug perturbation
Measurement: gene expression by RNA-seq

Dose=10uM, 2-(2-Chloro-4-fluorobenzyl)-3-(4-fluorophenyl)-7-(trifluoromethyl)-2H-indazole, ABCA1 Expression Enhancers;Liver X Receptor (LXR) Agonists targeting ABCA1, NR1H2 (Novartis, 16734800)

Increased expression (28):
RPS15A SCD LGALS3BP RPS28 SIVA1 COX8A RPL18A UBA1 RPL18 SREBF1 DNAJA1 ABCG1 FADS2 COX7C RPS3 SNRPB MDK GAPDH HSPB1 FAAP20 TMEM258 PFN1 FES LPCAT3 TUBB
HDAC5 MRPL30 ALPK3

Decreased expression (22):
- EIF4EBP1 (eukaryotic translation initiation factor 4E binding protein 1)
- CMC1 (C-X9-C motif containing 1)
- DARS2 (aspartyl-tRNA synthetase 2, mitochondrial)
- MLLT6 (MLLT6, PHD finger containing)
- ERAL1 (Era like 12S mitochondrial rRNA chaperone 1)
- STARD7 (StAR related lipid transfer domain containing 7)
- ANKIB1 (ankyrin repeat and IBR domain containing 1)
- KLHL17 (kelch like family member 17)
- ODF2 (outer dense fiber of sperm tails 2)
- ARPC1A (actin related protein 2/3 complex subunit 1A)
- ZNF385A (zinc finger protein 385A)
- DDX10 (DEAD-box helicase 10)
- HACD3 (3-hydroxyacyl-CoA dehydratase 3)
- DNAJC21 (DnaJ heat shock protein family (Hsp40) member C21)
- PEX2 (peroxisomal biogenesis factor 2)
- MRPL13 (mitochondrial ribosomal protein L13)
- TEFM (transcription elongation factor, mitochondrial)
- COTL1 (coactosin like F-actin binding protein 1)
- PFDN4 (prefoldin subunit 4)
- COPB1 (coat protein complex I subunit beta 1)
- SF3B1 (splicing factor 3b subunit 1)
- GNAS (GNAS complex locus)

Link: https://pubchem.ncbi.nlm.nih.gov/compound/16734800
